Organism: Homo sapiens
Source: Enrichr library HDSigDB Human 2021
Set type: gene signatures collected for Huntington's disease research
Resource: https://www.hdinhd.org/

Genes (19):
ACVRL1 ADGRF5 ADGRL4 APLNR CAV1 ENG FCGRT FLT1 FZD6 KDR LSR PGLYRP1 PLXND1 PTPRB PTPRG SEMA7A TEK TFRC TIE1

Gene list: Transmembrane Receptors Encoding Genes Enriched In Endothelial Cells PMID25186741
Study: PMID:25186741
